BRD-K15616905_-666_MCF7_6.0_h_10.0_um
Homo sapiens, Harmonizome dataset LINCS L1000 CMAP Signatures of Differentially Expressed Genes for Small Molecules

Set type: small molecule perturbation
Association: gene-small molecule associations by differential expression of gene following small molecule perturbation
Measurement: gene expression by L1000 assay

Increased expression (110):
- 1060P11.3
- AARS1 (alanyl-tRNA synthetase 1)
- ABLIM1 (actin binding LIM protein 1)
- ADGRG1 (adhesion G protein-coupled receptor G1)
- APOLD1 (apolipoprotein L domain containing 1)
- AREG (amphiregulin)
- ARHGEF2 (Rho/Rac guanine nucleotide exchange factor 2)
- ASNS (asparagine synthetase (glutamine-hydrolyzing))
- ATF3 (activating transcription factor 3)
- ATF4 (activating transcription factor 4)
- CAB39 (calcium binding protein 39)
- CARS1 (cysteinyl-tRNA synthetase 1)
- CCL18 (C-C motif chemokine ligand 18)
- CCNG2 (cyclin G2)
- CD55 (CD55 molecule (Cromer blood group))
- CEBPG (CCAAT enhancer binding protein gamma)
- CHAC1 (ChaC glutathione specific gamma-glutamylcyclotransferase 1)
- CHIC2 (cysteine rich hydrophobic domain 2)
- COG5 (component of oligomeric golgi complex 5)
- CTH (cystathionine gamma-lyase)
- DDIT3 (DNA damage inducible transcript 3)
- DDIT4 (DNA damage inducible transcript 4)
- DHRS2 (dehydrogenase/reductase 2)
- DNAJB9 (DnaJ heat shock protein family (Hsp40) member B9)
- DUSP1 (dual specificity phosphatase 1)
- DUSP4 (dual specificity phosphatase 4)
- DUSP5 (dual specificity phosphatase 5)
- DUSP6 (dual specificity phosphatase 6)
- EFEMP1 (EGF-like fibulin extracellular matrix protein 1)
- EIF4EBP1 (eukaryotic translation initiation factor 4E binding protein 1)
- EIF5 (eukaryotic translation initiation factor 5)
- ELL2 (elongation factor for RNA polymerase II 2)
- EPRS1 (glutamyl-prolyl-tRNA synthetase 1)
- FOXO3 (forkhead box O3)
- GADD45A (growth arrest and DNA damage inducible alpha)
- GADD45B (growth arrest and DNA damage inducible beta)
- GARS1 (glycyl-tRNA synthetase 1)
- GDF15 (growth differentiation factor 15)
- GLUL (glutamate-ammonia ligase)
- GRB10 (growth factor receptor bound protein 10)
- H2AC6 (H2A clustered histone 6)
- H2BC4 (H2B clustered histone 4)
- H2BC8 (H2B clustered histone 8)
- HES1 (hes family bHLH transcription factor 1)
- HILPDA (hypoxia inducible lipid droplet associated)
- IARS1 (isoleucyl-tRNA synthetase 1)
- ICAM1 (intercellular adhesion molecule 1)
- IFRD1 (interferon related developmental regulator 1)
- IL1R2 (interleukin 1 receptor type 2)
- IRF1 (interferon regulatory factor 1)
- ITM2A (integral membrane protein 2A)
- JUNB (JunB proto-oncogene, AP-1 transcription factor subunit)
- JUND (JunD proto-oncogene, AP-1 transcription factor subunit)
- KLF9 (KLF transcription factor 9)
- KRCC1 (lysine rich coiled-coil 1)
- KRT23 (keratin 23)
- LMO4 (LIM domain only 4)
- MAFF (MAF bZIP transcription factor F)
- MARS1 (methionyl-tRNA synthetase 1)
- MCL1 (MCL1 apoptosis regulator, BCL2 family member)
- ME2 (malic enzyme 2)
- MKNK2 (MAPK interacting serine/threonine kinase 2)
- MTHFD2 (methylenetetrahydrofolate dehydrogenase (NADP+ dependent) 2, methenyltetrahydrofolate cyclohydrolase)
- MYC (MYC proto-oncogene, bHLH transcription factor)
- NFIL3 (nuclear factor, interleukin 3 regulated)
- NFKBIA (NFKB inhibitor alpha)
- NIBAN1 (niban apoptosis regulator 1)
- PCK2 (phosphoenolpyruvate carboxykinase 2, mitochondrial)
- PDCD4 (programmed cell death 4)
- PELI1 (pellino E3 ubiquitin protein ligase 1)
- PER1 (period circadian regulator 1)
- PHGDH (phosphoglycerate dehydrogenase)
- PHLDA1 (pleckstrin homology like domain family A member 1)
- PJA2 (praja ring finger ubiquitin ligase 2)
- PLTP (phospholipid transfer protein)
- PMAIP1 (phorbol-12-myristate-13-acetate-induced protein 1)
- PNRC1 (proline rich nuclear receptor coactivator 1)
- PSAT1 (phosphoserine aminotransferase 1)
- PSPH (phosphoserine phosphatase)
- RARRES1 (retinoic acid receptor responder 1)
- RCAN1 (regulator of calcineurin 1)
- RELB (RELB proto-oncogene, NF-kB subunit)
- RHOB (ras homolog family member B)
- RND3 (Rho family GTPase 3)
- SARS1 (seryl-tRNA synthetase 1)
- SAT1 (spermidine/spermine N1-acetyltransferase 1)
- SCD (stearoyl-CoA desaturase)
- SFRP1 (secreted frizzled related protein 1)
- SHMT2 (serine hydroxymethyltransferase 2)
- SLC16A1 (solute carrier family 16 member 1)
- SLC1A4 (solute carrier family 1 member 4)
- SLC38A1 (solute carrier family 38 member 1)
- SLC38A2 (solute carrier family 38 member 2)
- SLC3A2 (solute carrier family 3 member 2)
- SNHG32 (small nucleolar RNA host gene 32)
- SPRED2 (sprouty related EVH1 domain containing 2)
- SQSTM1 (sequestosome 1)
- SRPK2 (SRSF protein kinase 2)
- STC2 (stanniocalcin 2)
- TBC1D31 (TBC1 domain family member 31)
- TES (testin LIM domain protein)
- TFF3 (trefoil factor 3)
- TGIF1 (TGFB induced factor homeobox 1)
- TNFAIP6 (TNF alpha induced protein 6)
- TRIB3 (tribbles pseudokinase 3)
- TSC22D3 (TSC22 domain family member 3)
- VEGFA (vascular endothelial growth factor A)
- WAC (WW domain containing adaptor with coiled-coil)
- WARS1 (tryptophanyl-tRNA synthetase 1)
- ZFAND5 (zinc finger AN1-type containing 5)

Decreased expression (46):
ZNF512B, ERG, MRPS2, ADIRF, IL13RA2, MSX1, SPON1, IGHM, ORC1, ENDOD1, LOC100505650, HOXB2, HSPA8, DNAJA1, CX3CR1, ID3, ATF5, RPS4Y1, LPAR6, TCN1, CP, KRT6A, SAMSN1, PMPCA, MAFB,
PODXL, PDZD2, C14orf132, SDC2, PRC1, LPCAT1, CDC25A, DEGS1, STS, SERPINB9, HPRT1, GUCY1A1, SLPI, SNRNP25, SEMA6A, PPP1R3C, PAEP, ID1, JCHAIN, GATA2, SLC75A1
